Gene list: Zearalenone
Species: Homo sapiens
Database: Enrichr library LINCS L1000 Chem Pert Consensus Sigs
Set type: genes differentially expressed after treatment with a drug or compound
Resource: https://maayanlab.cloud/sigcom-lincs/#/Download

Up-regulated or higher (243):
A2M, ADGRG2, AGRN, AHNAK2, AKR1B1, ALDH2, ALOX5AP, AMIGO2, AMPD3, AQP3, ARG1, ARHGAP45, ARHGDIB, ARL5A, ASNS, ATP11B, AUTS2, BAG3, BCAM, BCL3, BHLHE40, BIN1, BPIFA1, C1QA, C1QB,
C3, C4BPA, CACNA2D2, CALM3, CALR, CCL20, CCL4, CD14, CD163, CD22, CD53, CD74, CD8A, CDC42EP4, CFB, CHAC1, CHD1L, CHI3L1, CHI3L2, CLDN10, CLDN3, CLDN4, CLEC2B, CNPY3, COQ10B,
CORO1A, CP, CSRP1, CTH, CX3CR1, CYB5R1, CYBB, CYP1B1, DDIT3, DDIT4, DEGS1, DENND3, DLK1, DNAJB1, DNAJB2, DNAJB9, DNTTIP2, DOCK2, DOHH, DUSP10, EIF1AX, EIF2AK3, ENC1, EPHX1, ETV5,
FBN2, FCGR2B, FCGR3B, FLG, FUT8, G0S2, GDF15, GEM, GNA15, GNLY, GZMA, GZMK, HCLS1, HDAC9, HLA-DQA1, HMOX1, HOPX, HP, HSPA1A, HSPA6, HSPA8, HSPH1, IER5, IFRD1, IGF2R,
IL2RB, IL32, INSIG2, IPCEF1, ITGA3, ITGB2, JCHAIN, JMJD6, JUN, KAT6A, KAZN, KDM6A, KLHL24, KLRK1, KRT17, KRT23, KRT7, LAMB3, LAPTM4B, LAPTM5, LARP6, LCP1, LIF, LIMCH1, LRIG1,
LTF, LYPD1, LYZ, MAN1C1, MBP, MID1IP1, MLH1, MNDA, MOXD1, NCALD, NCF4, NELL2, NKG7, NOX4, NPAS2, NR3C1, NVL, OSBPL3, OSMR, PAEP, PAFAH1B1, PDZK1IP1, PFN2, PIK3CD, PIK3R1,
PLA2G15, PLAGL2, PLAU, PLBD1, PLEKHF1, PLPP3, PLTP, PON3, POU2AF1, PPL, PRG2, PRKCI, PSAT1, PSMB5, PSMD14, PSMD2, PTCH1, PTGES, RASGRP1, RGS2, RHOF, RIMS3, RNF167, RORA, RUFY2,
RUNX1, S100A8, S100A9, SCAMP4, SCGB1A1, SCGB2A1, SEMA4C, SF1, SF3A2, SF3B4, SFN, SFTPB, SGMS1, SIK1, SIX1, SLC30A1, SLC34A2, SLPI, SMAD7, SMARCD3, SMC1A, SNX7, SOD2, SOX9, SPRY1,
SRGN, SST, ST6GAL1, STARD7, STEAP3, STX1A, SUPV3L1, SYNJ2, SYNM, TACSTD2, TBCB, TCIM, TGM2, TIMM9, TLR2, TMEM176A, TMEM176B, TMEM45A, TNFSF10, TP53BP2, TUBA4A, TUT4, TXNDC9, UBE2G1, UBXN7,
UCP2, USP47, VAMP8, VPS72, VSIG4, VWA1, WASL, WFDC2, XBP1, ZC3H15, ZEB1, ZNF134, ZNF195, ZNF217, ZNF274, ZNF419, ZNF551, ZNF586

Down-regulated or lower (247):
CEACAM7, VCAN, MGST3, S100P, ENPP2, ASPH, ARL3, ITGAE, CALB1, SYCP2, MAP7, CKB, TMSB15A, SGCD, KRT19, AP1S1, CTSC, SMAGP, SFRP1, PXMP2, AHNAK, FBN1, ADI1, HDHD5, CTSZ,
RPA3, EBP, GAS1, CEACAM6, ADIRF, PDIA3, LMNB1, MEIS2, MAGEA11, PENK, CSRP2, MEIS1, DPYSL3, LSM3, ZNHIT1, NDUFC1, EFCAB11, SPARC, S100A10, NDN, GPM6A, GREM1, RHCG, MBD2, ATP1B3,
ID1, ANGPTL2, BMP7, DACH1, GTF2H5, AEBP1, PROM1, CLCA4, ALDH5A1, LSM5, HSBP1, KCNJ16, DGKA, LXN, DUSP1, PALLD, SPINK4, IGFBP2, MYCBP, GRB14, FXYD3, ALDH1L1, MAOA, CAV1, THYN1,
ZW10, ISL1, HMGB2, APOLD1, CRIP1, PRKAR2B, KRT13, IL13RA2, CA9, TUBA1A, GALNS, EXT2, PBX1, PNMA1, SORD, KYNU, CDH17, MGP, MYOF, RPS26, HACD2, AREG, NETO2, MAGEA12, GAA,
COL10A1, SERINC5, TMEM255A, MAB21L2, PCP4, ITPK1, ELOB, HEPH, RRS1, HMGCS1, GSTM3, CLTB, CEACAM5, LEPR, MUC2, SCD, MGST2, SPINK2, EIF1AY, CCN1, FKBP5, SPINK1, POSTN, RCAN1, COL11A1,
DCPS, TP53I3, LAMB1, LMCD1, ASPN, MAGEA6, TENT5A, CDC20, TCN1, CD200, PLCB1, TFF1, ATP6V0B, SEMA6A, MAGEA1, ARL6IP1, HOXC6, TFDP1, CDH2, FHL1, PPP3CA, RXYLT1, CHMP2B, PPT1, CLEC11A,
ANPEP, CAST, CCNE2, ID3, RGS13, SLC27A2, TMEM158, PDK4, REG1B, MAGEA3, SURF1, ANXA2, KDM5D, CHN1, DHRS7, HSD11B2, LEFTY1, U2AF1, ENPEP, RAD23B, FBXL5, CD99, HOXB7, AGTR1, FST,
LGALS4, SLC16A4, TSPAN4, MFAP2, TLR4, FAM162A, ERP44, CYBRD1, HIRA, SCNN1A, SOX11, GGH, DDX3Y, NPR3, TPTE, NEBL, PDZK1, ZNF185, SERF2, COX17, IGFBP5, BEX1, APOD, ANXA6, RASA4,
GPA33, SLC3A1, RAB11A, PLCB4, DCXR, NDUFB4, SLC24A3, OLFM4, ADD3, STON1, IVNS1ABP, MSMB, CRYBG1, KLF4, GM2A, SLC39A6, FABP5, GSTA1, FGF13, SERPINE2, REG1A, SPOCK1, RPS4Y1, COL4A3, THY1,
PAN2, SLC16A1, TMT1A, AOX1, C2CD5, PHACTR2, ANXA3, PTTG1, FABP4, CDHR1, TIMP3, CST3, FGFBP1, GLUL, IGFBP3, CNR1, RUNDC3B, SRPX, SH3BGRL, FABP6, SCG2, TXN
